Gene list: Aprepitant_NCI-H1573
Species: Homo sapiens
Database: Harmonizome dataset Tahoe Therapeutics Tahoe 100M Perturbation Atlas
Description: Aprepitant perturbation in NCI-H1573 cell line (Tahoe Therapeutics)
Set type: drug perturbation
Association: gene-drug perturbation associations by differential expression of gene following drug perturbation
Measurement: gene expression by RNA-seq

Increased expression (100):
- LAMC2 (laminin subunit gamma 2)
- GNPDA1 (glucosamine-6-phosphate deaminase 1)
- GPRC5A (G protein-coupled receptor class C group 5 member A)
- SCD (stearoyl-CoA desaturase)
- SOD2 (superoxide dismutase 2)
- PTPRJ (protein tyrosine phosphatase receptor type J)
- OSMR (oncostatin M receptor)
- PTPRM (protein tyrosine phosphatase receptor type M)
- GSK3B (glycogen synthase kinase 3 beta)
- TMTC2 (transmembrane O-mannosyltransferase targeting cadherins 2)
- LMO7 (LIM domain 7)
- SREBF2 (sterol regulatory element binding transcription factor 2)
- SPAG9 (sperm associated antigen 9)
- SMURF1 (SMAD specific E3 ubiquitin protein ligase 1)
- PHLDA1 (pleckstrin homology like domain family A member 1)
- MGAT4C (MGAT4 family member C)
- ARRDC3 (arrestin domain containing 3)
- DSPP (dentin sialophosphoprotein)
- AKAP13 (A-kinase anchoring protein 13)
- MSMO1 (methylsterol monooxygenase 1)
- AHNAK (AHNAK nucleoprotein)
- FDPS (farnesyl diphosphate synthase)
- VCL (vinculin)
- PLEC (plectin)
- RAB27B (RAB27B, member RAS oncogene family)
- PATJ (PATJ crumbs cell polarity complex component)
- PPP2R2C (protein phosphatase 2 regulatory subunit Bgamma)
- NSUN6 (NOP2/Sun RNA methyltransferase 6)
- MCL1 (MCL1 apoptosis regulator, BCL2 family member)
- LIPH (lipase H)
- PTPN12 (protein tyrosine phosphatase non-receptor type 12)
- ADAM17 (ADAM metallopeptidase domain 17)
- FGD6 (FYVE, RhoGEF and PH domain containing 6)
- ELF3 (E74 like ETS transcription factor 3)
- NGLY1 (N-glycanase 1)
- BIRC3 (baculoviral IAP repeat containing 3)
- SHANK2 (SH3 and multiple ankyrin repeat domains 2)
- RASA2 (RAS p21 protein activator 2)
- MYO5B (myosin VB)
- RCOR1 (REST corepressor 1)
- ECT2 (epithelial cell transforming 2)
- EIF2AK2 (eukaryotic translation initiation factor 2 alpha kinase 2)
- NPC1 (NPC intracellular cholesterol transporter 1)
- CD55 (CD55 molecule (Cromer blood group))
- ST14 (ST14 transmembrane serine protease matriptase)
- PDLIM5 (PDZ and LIM domain 5)
- B3GNT5 (UDP-GlcNAc:betaGal beta-1,3-N-acetylglucosaminyltransferase 5)
- TBL1X (transducin beta like 1 X-linked)
- KIAA0040 (KIAA0040)
- RHOV (ras homolog family member V)
- DSCAM (DS cell adhesion molecule)
- AKAP12 (A-kinase anchoring protein 12)
- ACSL3 (acyl-CoA synthetase long chain family member 3)
- FBXO34 (F-box protein 34)
- NRIP1 (nuclear receptor interacting protein 1)
- ESYT2 (extended synaptotagmin 2)
- CAMTA1 (calmodulin binding transcription activator 1)
- RPS6KA3 (ribosomal protein S6 kinase A3)
- FZR1 (fizzy and cell division cycle 20 related 1)
- ARGLU1 (arginine and glutamate rich 1)
- CYP24A1 (cytochrome P450 family 24 subfamily A member 1)
- BACE2 (beta-secretase 2)
- TMEM41B (transmembrane protein 41B)
- RNF169 (ring finger protein 169)
- HMGCR (3-hydroxy-3-methylglutaryl-CoA reductase)
- LAMB3 (laminin subunit beta 3)
- SPIRE1 (spire type actin nucleation factor 1)
- ROBO1 (roundabout guidance receptor 1)
- DOCK5 (dedicator of cytokinesis 5)
- HMGCS1 (3-hydroxy-3-methylglutaryl-CoA synthase 1)
- KMT2A (lysine methyltransferase 2A)
- IGF1R (insulin like growth factor 1 receptor)
- RNF213 (ring finger protein 213)
- EFNA5 (ephrin A5)
- RNF168 (ring finger protein 168)
- MAP3K4 (mitogen-activated protein kinase kinase kinase 4)
- ABLIM1 (actin binding LIM protein 1)
- ADAM10 (ADAM metallopeptidase domain 10)
- ZFAND6 (zinc finger AN1-type containing 6)
- CAMK2D (calcium/calmodulin dependent protein kinase II delta)
- VEZT (vezatin, adherens junctions transmembrane protein)
- ZNF217 (zinc finger protein 217)
- PPP6R2 (protein phosphatase 6 regulatory subunit 2)
- ADGRF1 (adhesion G protein-coupled receptor F1)
- ITGB1 (integrin subunit beta 1)
- ITGB5 (integrin subunit beta 5)
- MKI67 (marker of proliferation Ki-67)
- ITPRID2 (ITPR interacting domain containing 2)
- DUSP5 (dual specificity phosphatase 5)
- BMAL2 (basic helix-loop-helix ARNT like 2)
- HERC4 (HECT and RLD domain containing E3 ubiquitin protein ligase 4)
- TJP1 (tight junction protein 1)
- RASSF8 (Ras association domain family member 8)
- ADAR (adenosine deaminase RNA specific)
- ARHGAP21 (Rho GTPase activating protein 21)
- STAT2 (signal transducer and activator of transcription 2)
- RAP2B (RAP2B, member of RAS oncogene family)
- CTSL (cathepsin L)
- TFCP2 (transcription factor CP2)
- PHLDB2 (pleckstrin homology like domain family B member 2)

Decreased expression (100):
- GAPDH (glyceraldehyde-3-phosphate dehydrogenase)
- HSP90B1 (heat shock protein 90 beta family member 1)
- DNAJC3 (DnaJ heat shock protein family (Hsp40) member C3)
- RPS3 (ribosomal protein S3)
- MT2A (metallothionein 2A)
- ERO1A (endoplasmic reticulum oxidoreductase 1 alpha)
- EGFR (epidermal growth factor receptor)
- P4HB (prolyl 4-hydroxylase subunit beta)
- NAMPT (nicotinamide phosphoribosyltransferase)
- CXCL8 (C-X-C motif chemokine ligand 8)
- JMJD1C (jumonji domain containing 1C)
- TXNRD1 (thioredoxin reductase 1)
- HSPA5 (heat shock protein family A (Hsp70) member 5)
- RUNX1 (RUNX family transcription factor 1)
- MYOF (myoferlin)
- PKM (pyruvate kinase M1/2)
- SEC61G (SEC61 translocon subunit gamma)
- PDIA3 (protein disulfide isomerase family A member 3)
- KMT2E (lysine methyltransferase 2E (inactive))
- GBE1 (1,4-alpha-glucan branching enzyme 1)
- UBC (ubiquitin C)
- ELL2 (elongation factor for RNA polymerase II 2)
- PTMA (prothymosin alpha)
- FAM13A (family with sequence similarity 13 member A)
- RBM39 (RNA binding motif protein 39)
- MORF4L2 (mortality factor 4 like 2)
- ASPH (aspartate beta-hydroxylase)
- TMEM165 (transmembrane protein 165)
- HYOU1 (hypoxia up-regulated 1)
- SLC7A11 (solute carrier family 7 member 11)
- RPS25 (ribosomal protein S25)
- P4HA1 (prolyl 4-hydroxylase subunit alpha 1)
- CD163L1 (CD163 molecule like 1)
- SRRM2 (serine/arginine repetitive matrix 2)
- GOLGA4 (golgin A4)
- GOLGB1 (golgin B1)
- ANKRD12 (ankyrin repeat domain 12)
- RPS6 (ribosomal protein S6)
- DTNA (dystrobrevin alpha)
- INTS6 (integrator complex subunit 6)
- NIPBL (NIPBL cohesin loading factor)
- HELZ (helicase with zinc finger)
- SLC9D1 (solute carrier family 9 member D1)
- RPS2 (ribosomal protein S2)
- ANKRD11 (ankyrin repeat domain 11)
- PDIA6 (protein disulfide isomerase family A member 6)
- IRS2 (insulin receptor substrate 2)
- RPL37A (ribosomal protein L37a)
- RPLP1 (ribosomal protein lateral stalk subunit P1)
- PABPC1 (poly(A) binding protein cytoplasmic 1)
- GRAMD1B (GRAM domain containing 1B)
- USP34 (ubiquitin specific peptidase 34)
- DYNC1H1 (dynein cytoplasmic 1 heavy chain 1)
- PRRC2C (proline rich coiled-coil 2C)
- ARIH1 (ariadne RBR E3 ubiquitin protein ligase 1)
- HNRNPC (heterogeneous nuclear ribonucleoprotein C)
- PUM2 (pumilio RNA binding family member 2)
- SON (SON DNA and RNA binding protein)
- CEP350 (centrosomal protein 350)
- TAF1D (TATA-box binding protein associated factor, RNA polymerase I subunit D)
- CDCP1 (CUB domain containing protein 1)
- TBC1D22A (TBC1 domain family member 22A)
- RPS8 (ribosomal protein S8)
- RPS12 (ribosomal protein S12)
- NPM1 (nucleophosmin 1)
- EMP1 (epithelial membrane protein 1)
- SLC38A1 (solute carrier family 38 member 1)
- UBE2O (ubiquitin conjugating enzyme E2 O)
- TES (testin LIM domain protein)
- SMYD3 (SET and MYND domain containing 3)
- EGLN3 (egl-9 family hypoxia inducible factor 3)
- AGO2 (argonaute RISC catalytic component 2)
- EIF4G2 (eukaryotic translation initiation factor 4 gamma 2)
- ANKRD37 (ankyrin repeat domain 37)
- NDRG1 (N-myc downstream regulated 1)
- CANX (calnexin)
- ZNF292 (zinc finger protein 292)
- LOC112694756 (uncharaterized LOC112694756)
- MLF1 (myeloid leukemia factor 1)
- SLMAP (sarcolemma associated protein)
- EXT1 (exostosin glycosyltransferase 1)
- RPS23 (ribosomal protein S23)
- MATR3 (matrin 3)
- HSP90AA1 (heat shock protein 90 alpha family class A member 1)
- TTC3 (tetratricopeptide repeat domain 3)
- TFG (trafficking from ER to golgi regulator)
- CUL4A (cullin 4A)
- ANKHD1 (ankyrin repeat and KH domain containing 1)
- TMF1 (TATA element modulatory factor 1)
- ACTG1 (actin gamma 1)
- MXI1 (MAX interactor 1, dimerization protein)
- FOS (Fos proto-oncogene, AP-1 transcription factor subunit)
- ATF4 (activating transcription factor 4)
- PER2 (period circadian regulator 2)
- BTG1 (BTG anti-proliferation factor 1)
- PPFIA1 (PPFI scaffold protein A1)
- LUC7L3 (LUC7 like 3 pre-mRNA splicing factor)
- KDM6A (lysine demethylase 6A)
- NFE2L2 (NFE2 like bZIP transcription factor 2)
- BRD2 (bromodomain containing 2)
